imatinib homo sapiens gpl96 gds3044 chdir (part 2 of 2)
Homo sapiens, Enrichr library Drug Perturbations from GEO 2014

Study: GDS3044
Set type: genes differentially expressed after treatment with a drug or compound
Resource: http://www.ncbi.nlm.nih.gov/geo/

Up-regulated or higher, continued:
TTLL7, KLHL27, SLC25A12, HAGH, LGALS13, EXOSC10, CELSR2, ZNF268, SPG11, GRK2, CD3G, TPTE, FRMPD1, IL1B, SIGLEC1, TCF4, AF064804, GSTM2, 213777_S_AT, LCK, RARRES1, CLEC16A, NCR1, BPTF, CAND2,
RHAG, HSPA1L, COPA, FPGT, TADA2A, WNK1, TRAK1, NKG7, SLURP1, NME6, MED14, ATF7IP, TOM1L1, WDR6, WRN, BSCL2, LINC00667, CDC5L, CEP41, SPHAR, AL390145, RAPGEF2, IMPDH2, AL137495, RBPJ,
PARP3, HADH, DTX2P1-UPK3BP1-PMS2P11, PADI1, USH1C, KANSL3, ELF2, ASAP1, RPS14, COPG1, ENTPD1, ABRAXAS2, MANBA, HTR4, TULP1, DSC2, RMDN3, AU144900, DSC1, RHBDF1, THSD7A, MED25, ARFGEF1, ADISSP, ELK3,
COLQ, GSE1, PRSS16, GET3, BRF2, AGPAT1, ABCC6, OSBPL9, ZSWIM1, DUS4L, BAG3, CRBN, RUNX3, NTF3, CAT, P3H4, ABCC4, GNG4, SVEP1, PSG9, WDR83OS, MS4A12, BMAL2, TENM1, CD34,
DYNC2LI1, GRPR, AFF3, CHRNE, EIF3L, NTSR1, KIR2DS5, WDR76, ANGPT4, H4C4, SFN, AIF1, DEFA4, ASIP, MAPT, INPP4A, CITED2, NFE2L3, KCNMB3, TRABD, PCK1, ADAMTS7, DHTKD1, UGCG, GGT1,
CTNNBIP1, UBFD1, LRCH4, SAP30L-AS1, INPP5E, LPAR3, CLN5, ABCA8, TRPC2, UBR2, ZNF862, DTNA, CHST5, TRIM58, DONSON, ZFAND3, PTPN2, ANAPC13, TANK, MRNIP, ROCK2, PRRX2, RNF144A, PPT2, VIPR2,
TFG, WNT10B, AKR1C2, THEM6, TIMELESS, CMAS, TRMT5, DCUN1D1, MSRB2, ATP7A, PCOLCE, MLIP, HMGN2, ZNF516, IGF2BP3, RPS28, SH2D1A, VIPAS39, PPP1CC, GAMT, GJA5, H3C8, DHRS1, TPSD1, CHST11,
OVGP1, CUL4A, DSTN, PINK1, C14orf93, FANCC, APPL2, DIS3, RFC1, HSPA1A, MYL4, AGFG2, RAB22A, PRAF2, SLC35D2, COL10A1, HAPSTR1, EFEMP2, ZRSR2, UBE2J1, FAM89B, FLOT2, LXN, SPART, NECAB2,
ADGRG1, CAPN2, FANCG, SPP2, SMPD1, WRNIP1, NCOR2, LPP, ADRA2C, ASIC4, INVS, S100PBP, C11orf68, LRCH3, TUBB4A, FZD5, MAVS, RUFY1, AP1S2, C22orf46P, AL109716, TREX1, FAM184A, NOL12, ZBTB22,
AZU1, PTGER3, MSX2, APC, PHIP, PCSK6, ZBTB35, PRKCSH, TRIM45, CLTA, AL109703, TMPRSS6, MED8, ANXA2, PAPOLA, EPB41L4A, ALDH6A1, NCOA6, ERCC8, PCDHA6, 221929_AT, DOCK9, SIRT2, SLC38A10, TXNIP,
AP2A2, AMBN, NAALADL1, REV1, SIK3, HAPLN1, ACHE, OR2H1, UBE2L6, RNF6, IL10RB, SLC16A2, PIAS4, STRADA, APOBEC3C, U14383, LPIN2, SYT2, NUDT4B, UTF1, HLA-DRB4, ERAP1, GGH, IGHG1, AF174394,
RARRES2, TMCO1, ITGBL1, PIGH, FBXO46, RBM5, H2AC11, D25272, ZCCHC8, AK026439, ELF4, TXNDC15, INTS7, INF2, ANXA11, CHI3L1, MIEF1, ITFG1, FKBP15, PREPL, SDK2, CD7, AL049387, HNRNPL, CYFIP1,
DEFB4A, HYI, MOBP, SIRT4, EGLN2, TNFRSF14, DLEC1, PLA2G10, TMPRSS4, PBOV1, VAT1, DDB2, CLASP2, K00627, IRS2, FAM193B, CLSTN2, PCYOX1L, PDX1, FGF18, MCOLN3, SMARCC2, AV704232, HERC2, SSX2B,
MOG, TOP6BL, SHTN1, TMEM168, RRAGC, VPS13C, DHX29, EIF2AK2, PRMT2, CCL23, UBE2D4, RAG1, SNX13, STX16, CTSA, 32540_AT, LCN2, FOLR1, ISLR, AV652328, ACOX3, MYH13, TMEM63A, ANGPTL2, TRAPPC8,
CMTR1, RAP1GAP, RSPH6A, KIDINS220, SUGP2, ACAD8, SSH1, FCER2, 220697_AT, TAOK2, CYP21A2, MTSS1, MGAT4B, AGO2, GPR137, KLC1, FN3KRP, GID8, CA1, NCOR1, ADA, DSN1, ZNF271P, CDK13, FXR1,
ATP6V1H, TEC, LOC155060, GAK, IPO9, ODAD2, RPS6KA4, EEF2, CASD1, CSAG2, CYLD, TMT1A, COQ6, GP2, TESK2, MT2A, MXRA8, CCDC22, CASP1, SUPT4H1, HDAC11, CHPT1, CAPZA2, KRT75, OR7E47P,
LOXL2, KCTD7, VPS13A, SPATA31A5, MTAP, DMXL2, TARP, GNA15, CDKN2D, 217347_AT, CLIC3, LOC100510546, CCHCR1, ALDOAP2, N39314, M6PR, RPS6KC1, DMAC2L, ARID3B, PDE5A, PDZK1IP1, CDC40, 222178_S_AT, RFPL3, PPIL3,
ACP5, ADAM8, SPOCK2, SSX2IP, PRKCE, LRP3, DPY19L1P1, INS-IGF2, ANXA6, EZH1, ACADS, GFOD3P, GADD45G, TMUB2, RPL13A, SYNGR2, MCPH1, HELZ, SUCLG2, NCOA4, MYO16, SNAP23, PPP1R12A, PPP2R5B, KPTN,
PRKAB1, CD200, VEGFB, AK027225, ZNF835, CASP6, STX8, PPY, MUSK, NIPBL, GGA2, SPNS1, PPP2R3A, MID1IP1, H24302, EAF2, LCMT1, TIMP3, F11R, GDPD5, VPS35L, NR2C1, CROT, OCRL, IP6K2,
EID1, OFD1, ZNF33B, CTNNA3, PLEKHB1, CPEB1, GOLGA8H, THTPA, SLN, PATZ1, NR3C1, PNPO, ELMO2, SEPTIN6, MED16, PURA, PLAAT3, ZNF518A, UBE2H, KCNAB2, ZNF274, C5, MED13L, SIK2, NPAS2,
ADNP, MUC5AC, SEC14L5, FAM30A, KDELR3, RAB3GAP2, FEZ1, RTN3, TOM1, ZNF444, PXMP2, UXS1, N4BP2L2, NRAP, RPS5, NPTXR, HNRNPD, RXRA, MAPK1, CUL2, GSTT1, PRKACB, OSBP2, NPHS2, MYRF,
CPA4, KAT6B, CCR4, PLXNB2, VPS28, PRELP, HBD, CATSPERG, FOXJ2, PDHA1, TAF4, EPHB4, IL18R1, UQCRB, AXL, AGBL5, MARCHF6, GSTM1, EPHA4, CHD9, TGFB2, SERINC1, CALB2, SLC17A1, MPDU1,
AQP6, GPR171, GAS2L1, CD1A, HEMK2, PTDSS1, NKX2-8, ICAM2, ZNF266, FAS, WNT7A, KMT2D, HGSNAT, AVPR1A, MDM2, NFIC, PRM1, MYO1D, ATP6V0C, PCGF3, PCDHGA3, C1orf116, SRSF5, SAT1, HMBS,
CLCN5, STAG1, YBX1, PRKAG1, FAXDC2, MUC2, EPB42, PRODH, PYGB, COX7A2, AW574933, FAM215A, EDIL3, TSPAN32, ZNF419, PDE8A, TFIP11, ZNF292, GTF2IRD2B, MYH10, CDH4, CYP2F1, ADGRL3, TSPAN31, RNH1,
TNPO3, MYO5A, DDAH2, AL109671, ABCA1, CEMIP, ZC3H13, PRCP, FURIN, TRIM26, MAX, SPAG16, SPRR1A, AU147851, DDB1, C1orf174, PIK3C2B, DYNC1I2, AV704017, NDUFB1, DUT, SLC8A1, SRPK2, TMEM35A, SMNP,
MANSC1, CTSD, NRIP3, TRMT2B, ACVR2B-AS1, LOX, C10orf88, EFHC1, SCARB1, PSME1, ABCA4, S100A4, MXD4, CPOX, LYL1, IMPA2, TOX4, GALNS, LBH, USP21, PANK2, SERPINA7, LOC100293553, ARHGAP12, ALAD,
SLC30A9, CTBP1, HMGN3, RELA, AAMDC, HMCES, YJU2B, AIRE, GLRX, PC, KDM4C, ZNF609, ARHGAP15, FSTL4, LTBP1, TJP3, NEDD8, TM9SF1, KLHL20, SEMA3A, UCP3, GFAP, ATRX, DNAJC22, AK022065,
ANXA13, DLG5, 220914_AT, SH3GL1, CER1, ZNF137P, HOXC8, CD247, MYT1, MRPL40, AMACR, CPT2, NADK, OBSL1, H2AC25, IFI6, TPRA1, COX7A2L, SMUG1, FKSG49, VWA5A, RPS27, TJAP1, ARHGAP24, KLHDC8A,
AI344415, RABGAP1, DECR1, HAB1, PCF11, UBN1, GFI1B, C4orf46, CCL11, SULF1, ZNF358, PTN, TSPYL4, TRPM6, RAB3D, RNF11, PACS1, SAYSD1, GRM2, ARHGEF15, PON2, ANKRD13C-DT, LANCL1, GALT, POM121L9P,
SPATS2L, GRIN1, MED20, RPS6KB2, SPACA9, ALDH2, OGT, MALL, SYNGR1, DSCAM, CEACAM3, KCND1, AW836210, POFUT2, AW582267, RBM15, SEMA4F, ACTL7A, SFRP1, ALDH3B1, NFATC4, EFL1, STK24, KIF17, CRTAP,
BCAS4, TNNI1, LSM14B, CSNK1A1, SGF29, APOE, KLHDC2, HSPB6, RBKS, SLC7A4, AF103295, ITGA7, H2AC6, TNS1, ZNF506, PTGDS, CD36, NIPAL2, RPL36A, TRIM16, OPRL1, COL7A1, CCT6B, MOCOS, MEPCE,
CPED1, ESR1, ZNF460, TGFBR2, MMUT, SELENOP, IKZF1, ZDHHC7, NHEJ1, NBN, GSTA4, CD6, CDH6, PLCB2, IL18RAP, USPL1, SCUBE3, TRADD, DGLUCY, FLT3LG, FOXH1, UVRAG, HIF3A, PANK3, GNAQ,
PBXIP1, GNAT1, HDAC3, NR4A1, CD80, KRT23, ZFAND6, IQGAP2, TLE1, YEATS2, RMND1, EHD1, CSPG4P1Y, 221138_S_AT, GOSR1, DENND1C, CNR2, MKRN1, SF3B3, SLC38A7, NEU1, LINC01565, CDK12, FLJ14100, LOC100133583,
KLK1, CDH19, DLGAP5, VGLL1, RARB, MSC, DMBT1, ARFIP2, NUDT9, ZFP36L2, MERTK, CDK5R1, AU145025, EMID1, ATPAF2, SAP18, PSMF1, RBM19, AB016900, BMP1, ROM1, SIT1, ZNF395, NRAS, TET3,
INSR, ARTN, PFKFB2, HACD1, 220708_AT, FNBP1L, RGCC, CSAD, GRM8, PIK3R2, ZNF552, WDR11, RASA4, L23852, TRD, IQSEC1, APEX1, TRAPPC6A, SORD, RET, CCDC92, RNF14, SCN3B, AK024455, TTC12,
KLHL12, MAPRE3, SLC5A3, SMARCA5, DRD5, ZHX2, COPE, NPC2, PIP5K1B, CAMSAP1, SLC61A1, STS, CEP192, TRIM48, PKLR, PARP4, EXOC2, PIEZO1, IFNA13, FKBP9, SLC30A1, CBFA2T2, PTPRD, ANXA9, NUSAP1,
ZNF3, VAC14, FAM120A, ATP2B2, JRK, MICALL2, MORF4, TSC2, R3HDM2, ZMYND11, H2AC13, FABP7, ACTR3, ARHGAP45, PSAP, ANKRD12, CPTP, RBM8A, LANCL2, BF725121, ARL5A, RAP1GDS1, LOC100129361, SIRT1, ARVCF,
ERICH1, EXD2, TRIM33, 217376_AT, ANKEF1, PI4KAP1, LINC00328, SERINC5, NKX6-1, JAK2, SIRT7, MAP3K12, HEBP1, WBP4, ERMAP, UQCR10, F12, CDHR5, MKI67, AK024860, XYLB, ZNF304, JPH2, SNX6, USP22,
SEC11A, HTR1B, F5, UNC5B, SKAP2, GPATCH3, NKIRAS2, OPTN, SAMM50, PDZD7, LTBP3, MCM5, COMMD9, FASTKD3, 217379_AT, SKIC3, SGSM3, NINL, PKIG, DFFB, TMEM38B, STX7, PAX3, SETD2, GCC1,
H3C10, FRMD1, SMAD4, STAT4, FPR2, NDUFB11, MYH14, ELP1, SNN, ZRSR2P1, OXA1L, KMT2A, SHC1, ARFGAP3, ART1, INHA, DCAF10, SH3BGR, TTPAL, PVR, SLC6A4, CYTH4, COL4A1, SCARB2, ARMC1,
KHDRBS2, ANKRD2, LRTM1, NMRK1, WDR13, TM7SF2, AF131777, ZC4H2, CTSB, LY6G6E, THPO, NAGLU, HOXD3, ABHD14A, LOC100133862, CHEK1, AAR2, OR2H2, PCDHB17P, DENND4A, MLH1, FECH, SP110, PRY, AFDN-DT,
CABP5, DENND4C, MEX3D, SERTAD2, THYN1, ADSL, MACO1, ST20, ZCCHC14, PRDM2, CEACAM1, NREP, ADCY1, RABGGTA, CLCN3, HEXIM1, ACTMAP, H4C11, DYNC1LI1, HOXA11, HSPA4, TGM4, ZEB2, NEK7, RER1,
MRPS10, ZDHHC4, ERC2-IT1, ROGDI, POLQ, FAM20B, AMMECR1, HSD17B4, C1orf50, IRAK4, ZMYM4, RBPJL, DEFA1B, WSCD1, CHD3, ECH1, E2F2, DHRS12, ZNF592, HMGCL, RPL3, OSBPL7, CPN2, GABRG3, ALOXE3,
ABCD1, CD63, SV2A, PNPLA6, UGT8, MYH9, ADPRM, PTGER1, DUOX1, LAMC3, CREBBP, LRRC37A3, SPOCK3, PLEKHJ1, MCM4, CAST, CLN8, NAT1, LINC01558, ARAP1, TRIM52, RARG, FICD, OSER1, PI4KB,
LHX3, SP2, MCM2, KPNA6, PSMD5, C1D, BTK, ATP6V1D, IHH, PLCG1, MTHFR, CD40, CDH8, FZD8, PTCRA, SHFL, SEZ6L2, SPEG, TXNL4B, USP15, LGALS3BP, WASHC2A, RALGAPB, MAP3K4, ARK2N,
ZNF224, LINC00663, IL22RA1, KEL, SLC41A3, H2BC4, RBCK1, VPS13B, AK026449, RPA2, ZNF652, YWHAH-AS1, MRPL22, TCAF1, CASP2, WDHD1, SYNM, PARP6, VPS41, RPL21P28, CAV2, STAT6, TNK1, TNFAIP2, SERPINA4,
ZKSCAN4, EPHX2, TMEM14A, ABI1, FBXO2, ABCB4, MYO19, E2F1, P2RX4, ANKRD36B, NR1I2, MBOAT2, POLR2I, INHBA, COG4, WASHC3, SATB2, AI693193, DAZAP2, KPNA3, RAB26, PDS5B, DDOST, BAZ1A, COMMD3,
SEC14L1, RPH3AL, CRKL, RAD51B, MECP2, BIRC2, NSD1, EIF3F, H2AC15, LOC100288069, LAMA3, TM2D1, EPHA1, HBBP1, CDK5, STYXL1, ANGPTL3, CDYL, HOXB13, MAGIX, KIAA0232, SERHL2, CPT1A, HSD17B3, KHDRBS1,
DCAF6, LUC7L3, FUCA1, IVL, MFNG, KMO, RENBP, MBD5, MBP, PKN2, SOCS1, LDLR, NEDD4L, ZNF771, CLEC1B, CLDN15, PGC, SECTM1, EI24, UBE2E3, ENDOG, KCNK15, TAAR2, TRIM37, TLX3,
DNAJA4, RALGPS2, SIGIRR, RNF31, ASCL3, CSF1, CP, UXT, PAMR1, FAM90A1, NEK1, PHTF1, MS4A5, TUBD1, BCAS3, NPDC1, ATG9A, LDLRAP1, PCTP, RWDD2A, KLHDC3, UFC1, RIN3, ERCC1, GAS1,
PIP4K2C, 220857_AT, ERGIC3, HPS1, PLEKHG3, MBD4, PRG3, CADM1, ADH1A, PIDD1, IGFLR1, MYEF2, CAPRIN1, LMO2, NPHP4, CALD1, MAN2A1, LILRB1, TJP1, EXOC5, SENP2, 216547_AT, ABCC8, 220467_AT, CCNE1,
MDK, TCN1, ZNF426, SLC2A1, CSN3, DGCR6L, BLVRA, AOC1, TESMIN, NBAS, TRANK1, RNF114, AGPAT2, KLF3, 217708_X_AT, ARHGAP32, SGSM2, TRIM24, SEPTIN5, LOC728392, GPD1L, WNT11, FOLR2, ZNF688, WWC1,
DAG1, BCL11B, THSD1P1, BLVRB, CCDC28B, FCMR, TSEN34, PRDX2, BCL7A, FKBP8, AJAP1, CTRB2, CTNND1, GSTZ1, ADGRA2, NDUFA1, CENPM, FAP, DCTN2, UCP2, ESD, C1GALT1C1, KPNA1, TUBAL3, PDCD2,
IL36A, PAK4, TTC13, KIFAP3, PRL, CAMK1G, 222288_AT, CUX1, SLC13A3, MMP19, KIF13B, DHX40, EIF4B, OCA2, MECOM, BHMT, OAZ3, LAMB2, POU4F1, TRMT2A, RNF10, TLX1, POLD1, NDRG2, PLCXD1,
COX15, VPS54, CCN4, POU4F3, HBP1, SLC37A1, ZFX, ACOT8, FTO, APOA2, CASP8AP2, LGR5, FRAT1, OR2S2, NNT, VPS13D, 217115_AT, ACYP2, EML3, GIMAP6, TMEM242, ARHGAP19, PCDHGA1, CD58, ZC3H11A,
ERBB3, ZNF512B, SEMA4D, AGAP2, USP36, AGA, SLC35E2B, PISD, JAKMIP2, PIWIL2, RNASE1, RASIP1, TBCD, SSUH2, BRWD1, INPP5D, KDM4B, H3P6, CDC27, PPCDC, HIGD2A, SLITRK5, HECTD3, TMEM70, THBS3,
TNNI3, KTN1, MYD88, EIF4ENIF1, TMEM115, 217572_AT, B3GNT3, PHF8, PTPRE, TAF7L, SPATS2, MYL6B, ZNF767P, LTK, HK1, PLPP3, HSPA12A, ATP1B2, STK10, RNF113A, PITX3, DOK4, CROCCP2, AREL1, GGA3,
NXT2, STXBP1, EPPK1, TRIM21, TNFSF10, PLD1, TLR6, RBBP4, HAUS4, ATP5IF1, TNK2, ASB1, YPEL5, 206659_AT, VNN3P, NFE2, MT1H, KCTD13, SNCA, GMPS, THBD, SAGE1, MTARC1, SHARPIN, ALG6,
FBXO3, PTPN9, DYSF, SPIN1, OLFML2A, HSD17B8, ABL1, MAP1A, TRAPPC9, TRIOBP, POGZ, S100A3, HNRNPA1P27, STAB2, NISCH, PLXNA3, TST, KPLCE, VPS53, GSN-AS1, ATP5PO, WDR7, COL4A2, ZSCAN12, CACNA1F,
RUSC1, ATP13A3, KLHL9, NXN, SPSB3, FPGS, WHAMMP2, NPRL3, STAM2, CC2D2B, HSF1, COQ7, GALC, TJP2, RAB20, DUSP22, CNPPD1, PDK3, GNPDA1, BTRC, TFR2, N4BP2L1, AB051447, SIPA1, METTL18,
APOD, ARMC8, INHBB, LSM14A, ZNF76, ATXN10, KIR2DS2, CUL4B, CCL1, APLP1, TF, SLC39A8, CHTOP, WDR70, KPNA5, METTL5, H1-1, AL109666, KCNK12, WDTC1, SLC27A6, TBC1D5, PDS5A, SAP30L, TTLL4,
ZFPL1, PCIF1, RREB1, ECHDC2, MTARC2, SP3, ZXDC, GKN1, GAS6, HCP5, CLEC2D, KLF1, CRTC1, PTPN12, ABHD2, UBAC1, 219054_AT, AW451711, EFCAB14, SUMO2, ANK1, GULP1, FOXRED2, ANKRD49, ZBP1,
MYBL2, VAV2, SOS1, HAND2, RHD, LMO1, ACAA2, GNAI2, TSPOAP1, SOX10, SOCS5, SCAND2P, VILL, CIRSR, KCNE1, EEF1D, RORA, POLR2J, FAM53B, 208340_AT, SYNDIG1, MTA1, PRSS1, GYPA, 220692_AT,
CRYL1, RPL15, VWF, SDCBP, MXI1, CHI3L2, PIR, HLA-DRA, ZNF507, SLC17A9, ABCA2, TK1, GALNT6, ARL2BP, TUBGCP2, TRAPPC3, YOD1, KIZ, FBN2, THEMIS2, MVB12B, RASL10A, KIF3C, RPLP0P6, CTRC,
ALPG, FZD4, GEM, CNOT6, HDGF, TPSB2, PCMTD2, MPI, KNG1, AA129909, FZD7, SERPINF2, CARD8, PRKAR2A, UPF2, FGFR2, PITPNA, LRRN2, EBI3, ASH2L, KLRF1, CD164, CAPN5, RGS11, AL050145,
SDF2, TGM5, PRKAG2, MCF2L, ATP5MG, PAFAH1B3, BSG, Z21967, HBZ, SDHAP1, KCNN3, NEB, HEXB, TMCO6, OAT, EFCC1, YWHAH, MKRN2, TMEM131, TACR1, GATD3, SMC2, SCPEP1, VPS11, ADAP1,
SMIM7, UQCC1, MPP1, PMM1, KATNIP, ABCA7, GNAS, CPS1, KRCC1, GTPBP1, RALGPS1, CYB5R1, RUNDC3A, TFF2, EEF1AKMT3, RPL21, B3GNT4, LTA, C1orf54, DOK3, GBA1LP, GPR153, DNAJC16, ZNF45, ATMIN,
DMXL1, SIRPB1, AKR1C3, UBAP1, MAPK14, ZMYND10, APOOL, TUBGCP4, DIO2, TMLHE, ITSN2, SLC14A2, SELENBP1, ADI1, CREBZF, RAB23, PTAFR, LOC100290070, NUDT4, CDK8, C4B, AGGF1, KRIT1, RPL13, RTL8C,
GUK1, FKBP1B, CIZ1, DCUN1D4, RPL10A, UROD, CPA1, RO60, ARGLU1, PRIM2, AKR7A2, CELA3B, NAV3, ACAT1, TXNL1, DSG3, BRD3OS, PPCS, CRHR2, IFI30, VAPB, UROS, PEX2, ZDHHC14, CSH1,
MAPK8IP3, ABCG2, ATP9B, BRD7P3, ASTE1, FAM149B1, SLC38A6, DUSP1, SYN3, SNAP25, ZMIZ1, GH1, LBP, TBXT, DAAM1, ANKRA2, SYNJ1, H1-6, NDRG1, SCML2, RNF17, RPS17, NCF4, ZFP36L1, PLEKHA8P1,
ADAMTS2, COX7C, USP33, PRPH2, RPL28, SF3A1, GSN, QARS, H2BC15, CEP57, STX3, ZNF672, HOXB7, ETHE1, TP73, ATG13, MARCHF2, CCNT2, ABHD4, AL049301, TTC28, FAM21D, PUM2, PCDHA3, 216342_X_AT,
GSK3A, DHRS11, SLC30A10, SGK2, TMEM80, APOC2, BF509345, PCBP3, CLIP1, M20919, PIGQ, MT1G, SLC17A5, MYO1C, MSRA, PIP4K2A, RIOK3, DENND5B, PCLAF, CLCN7, OTC, PEDS1-UBE2V1, COPB1, H2AC17, ZNF117,
GIGYF2, PHLPP2, H3C7, VRK3, NBR1, CRYGA, CD70, BCL3, KHDC4, SPTB, ZNF273, SCGB1D2, AGRN, SUPT7L, FAN1, SMARCE1, GPC3, CUL7, LOC100507315, KCNQ1DN, CYP20A1, EDNRA, DUSP21, IL17A, SIDT2,
HCLS1, CCDC28A, NUMA1, LINC00339, GOLGA2, POLL, USP8, WWP2, SS18L1, ST13, HMG20A, TFDP2, GCOM1, TMEM123, PLXND1, KLK3, HERC2P3, USP12, ARID4B, VDAC3, LLGL1, TAF9B, STAG3, E2F4, B9D1,
ANKHD1-EIF4EBP3, KDM4A, TRAPPC2, DNAJC13, FYB1, 217643_X_AT, VPS26C, GNA11, MAD1L1, PSORS1C2, FANCA, GPR27, FBXW2, SLC30A5, IL6ST, RASA4B, SMARCD3, PTPRC, ZSWIM8, NDST4, AP1G2, MAP2K2, H2AC19, NCLN, RAB5C,
TCTN1, TMEM259, PDCD6IP, DCT, TMEM51, U87229, PIK3R1, AB028239, GABARAPL3, LAMTOR5, PEX16, NXPH4, SLC34A2, TP53BP2, TAF12, SMG8, 216065_AT, ZMIZ2, RPS21, CSF2RA, ABCB1, TMEM258, ADIPOR1, POLR1D, MAN2B2,
ZNF174, CA8, GUCY1B1, FBXW4, PACSIN2, NRP2, HBA2, PRNP, CEACAM21, PPIC, REPS2, DGAT1, HS2ST1, RAB11B, FKBPL, SURF1, TCP11L1, NCAM1, HBB, NXF3, TUT7, HGFAC, JARID2, GYPC, HERC1,
ATP7B, KDM6A, SSNA1, TTC39A, AL109698, CHAD, NRBP1, NEAT1, LAGE3, SLC10A3, AK027069, VPS33B, SLC15A1, STMN3, NARF, HEXA, IFT122, SREBF1, CFDP1, REEP1, PTPRT, GNG3, CNR1, NTAN1, NME4,
PHKA2, PHKB, PTENP1, KCNH1, XCL2, ATAD2B, TNNI2, BPGM, NDUFB7, MED21, CLTCL1, FUBP1, CANX, FNDC11, CERS4, TTC19, AL050065, HAS1, FASTKD1, DHX58, SNUPN, KCNN4, CEP250, HECTD4, AP4S1,
CCNL2, IGL, ZNF343, H1-3, ZNF557, GLYR1, PSCA, GJB1, HUWE1, IGSF3, ABCC3, PRKCZ, SOX4, LGALS8, ATP6V1G2, RNPEPL1, CXCR3, EXOC1, GRIN2D, MED7, PKP3, RPS19, CDKN2C, CALCA, XPNPEP2,
MYO9A, POLR3C, ICAM4, UNC45A, SFTPB, CD59, ALG12, ADO, PLEKHA4, RORB, PEX12, EFR3B, CIITA, IGHV3-23, RFNG, ZNF91, LRP10, RNF220, BTG2, TOLLIP, UQCRC2, TMEM106B, MYO6, FKRP, PML,
SYF2, TAAR3P, 220450_AT, IDUA, ITGA2B, ACSM1, EVI5, IGF2R, NENF, CXCR1, MYL6, RESF1, KMT2B, BPIFA1, CD96, APBA1, CHFR, MAN1A1, RING1, TLR8, TBC1D22A, PEPD, USP34, CARD10, PSMD9,
CYB5R3, PHKG1, SLC29A1, ACOT13, PDE3B, ZNF134, LORICRIN, ADAM11, UNC119, FCGR2C, ROR2, CRTC3, FOXB1, PLLP, DLG1, TMEM74B, DNAH2, RNF123, DUSP13B, KLK7, AK023515, SPEF1, DCTN4
